Organism: Rattus norvegicus
Source: Enrichr library TG GATES 2020
Set type: genes differentially expressed in rat or human cells and tissues after a compound
Resource: https://toxico.nibiohn.go.jp/english/

Genes (661):
Abca4, Abcc2, Abcc3, Abcc8, Abcg1, Abtb3, Acaca, Acat2, Dap, Acer2, Ackr4, Acp6, Acsf2, Acsm2, Acss2, Add2, Adgre1, Adgrv1, Adipor2, Adora1, Adora2a, Adrb2, Adss1, Aen, Ahsp,
Aif1, Akap8l, Akap9, Akr1c1, Akr1c12, Alas2, Albfm1, Aldh1a1, Aldh1a7, Aldh1b1, Alox15, Alox5ap, Anxa1, Anxa2, Anxa3, Ap1s2, Apbb1ip, Apoa4, Apol7a, Aqp11, Arhgap24, Arhgap25, Arhgap26, Arhgap35, Arhgap6,
Arhgap9, Arhgdib, Arhgef3, Armc9, Arpc1b, Arsl, Asns, Atf3, Atg12, Atg16l2, Atosa, Atp8a1, Atrx, Axin2, Axl, Baz2b, BCL2A1A, Bcl3, Bkgd, Bmf, Bpgm, Btg3, C1qa, C1qb, C1qc,
C1qtnf1, C2cd2, C4bpb, C5ar1, Ca2, Camk2d, Capg, Caprin2, Casp1, Cav2, Ccl21, Ccl4, Ccl5, Ccl6, Ccnd1, Ccr1, Cd163, Cd200r1l, Cd300a, Cd300c2, Cd320, Cd37, Cd38, Cd4, Cd52,
Cd53, Cd5l, Cd63, Cd68, Cd74, Cd86, Cdadc1, Cdc25b, Cdr2, Cebpd, Cep70, Cfd, Chd1l, Chi3l1, Chsy1, Cimap1b, Clcn5, Clec4a2, Clec4f, Clpb, Cmpk2, Cmtm3, Cmtm7, Cndp1, Coa5,
Col14a1, Col5a2, Colec12, Coq10a, Coro1a, Cotl1, Coxfa4l3, Cpa3, Cpb1, Cpne8, Crebzf, Crem, Crip1, Crym, Csf1, Csf1r, Csf3r, Csgalnact1, Csrp2, Cst7, Ctla2a, Ctps2, Ctse, Ctss, Ctsz,
Cxcl1, Cxcl16, Cxxc1, Cyba, Cybb, Cygb, Cyp2d4, Cyp2u1, Cyp3a9, Cyp51, Cystm1, Cyyr1, Dab1, Dcn, Ddhd1, Def8, Defa5, Dgkd, Dgkg, Dhx36, Disp1, Dmgdh, Dnajb6, Dpp7, Dram1,
DSG1A, Dut, Eaf2, Ebna1bp2, Eea1, Efemp2, Efna5, Ehbp1l1, Lbp, Elapor1, Elovl2, Elovl5, Eml4, Emp3, Enc1, Enpp4, Epb42, Epcam, Erg28, Ergic1, Erp44, Ethe1, Evi2a, Exosc5, Ezr,
Fabp4, Fahd1, Fam110a, Fam171a1, Fcer1g, Fcgr1a, Fchsd2, Fcna, Fcnb, Fdft1, Fdps, Fermt3, Fez1, Fgfr3, Fgl1, Fgl2, Fgr, Filip1l, Fkbp5, Flii, Fmo5, Fnbp4, Folr2, Foxh1, Frzb,
Fxyd2, Fxyd5, G0s2, Gas6, Gchfr, Gclc, Gcnt1, Gfra3, Gga2, Ggta1, Gjd3, Glipr1, Gls, Gls2, Glyatl2, GM13377, Gmfg, Gngt2, Golga4, Gpam, Gpat4, Gpm6a, Gpsm3, Gpt, Gpt2, Gramd4,
Gsta3, Gucy1b2, Gulo, H2-q7-ps1, Hamp, Hbb-b1, Hck, Hcls1, Hcst, Hectd1, Hemgn, Hmgcs1, Hmox1, Hnrnpa3, Hnrnpu, Homer1, Hopx, Hpgd, Hpgds, Hsd11b2, Hsd17b7, Hsd3b7, Hspa4l, Hspb6, Hycc2,
Icoslg, Id2, Idi1, IFI211, Ifit2, Ifit3, Ifitm1, Ifitm2, Ifitm3, Igf2bp3, Igfbp1, Igfbp2, Igfbp7, IGHM, Igll2, Igsf6, Il1b, Il1rn, Il2rg, Il33, Il6st, Il7, Il7r, Inhba, Inhbe,
Inmt, Inpp5d, Insig2, Ipo11, Ipp, Iqgap1, Irf7, IRGM1, Isg15, Itgal, Itgb2, Itm2c, Izumo4, Jak3, Jam2, Jchain, Junb, Kank2, Kcnj8, Kel, Kiaa0232, Klf2, Klf3, Klf4, Klf6,
Klrg1, Krabd3, Laptm5, Lcn2, Lcp1, Lcp2, Ldhd, Lepr, Lgals3, Lgals3bp, LILRA3, Limd2, Llgl2, Lmo2, LOC100366216, LOC100910558, LOC100910973, LOC100912202, LOC102549726, LOC102550246, LOC102550606, LOC102554026, LOC102555400, LOC134484068, LOC684841,
Lox, Lpxn, Lrp3, Lrrc28, Lrtm2, Lst1, Lurap1l, Ly6e, Ly86, Lyl1, Lypd8l1, Lyst, Manea, Map3k8, Map4k4, Map7d1, Mbnl3, Mbp, Mcts2, Mdh1, Me1, Me3, Mgll, Mmd2, Mmp8,
Ms4a6a, Msmo1, Msn, Mt2, Mtmr7, Mturn, Mup4l1, Mvd, Mvk, Mx1, Mx2, Myadm, Mylip, Myo10, Myo1b, Myo1f, Myo5c, N4bp2, Nab2, Napsa, Ncald, Ncf4, Nckap1l, Ndrg1, Nfam1,
Nfe2, Nfkbiz, Nox4, Np4, Npdc1, Nr1i3, Nrep, Nupr1, Oas1a, Oasl2, Obp3, Olr59, Omd, Orm1, Otulinl, Paqr7, Paqr8, Pcolce, Pdk3, Pdzph1, Per2, Perp, Pex11a, Pf4, Pgap1, Pglyrp1,
Phf19, Phgdh, Pik3c2g, Pik3c3, Pip4k2a, Pira2, Pklr, Pla1a, Pla2g12a, Pla2g2a, Plau, Pld1, Pld4, Plek, Plin2, Plod1, Plod2, Plppr3, Plscr1, Pltp, Plvap, Plxnb1, Pm20d2, Pmepa1, Pnisr,
Pou6f1, Ppia, Ppp1r18, Ppp1r3b, Ppp1r9b, Ppp2r1b, Prcp, Prkcb, Procr, Prodh1, Proser1, Prox1, PRSS43, Prtg, Prune2, Prxl2a, Prxl2b, Psma7, Psmb10, Ptafr, Ptgs1, Ptpdc1, Ptpn1, Ptpn18, Ptprc,
Ptprcap, Ptprf, Ptprk, Ptpro, Pycard, R3hdm2, Rac2, Ramp1, Ramp2, Rasgrp2, Ratnp-3b, Rbfa, Rbm38, Rbm39, Rbp7, Reep1, Relb, Retreg1, RGD1559600, Rgs10, Rgs16, Rgs2, Rgs5, Rhbdf2, Rhd,
Ripk4, Rmdn2, Rnd2, Rnpepl1, Ro60, Rora, Rps6ka3, Rreb1, Rsad2, RT1-CE5, RT1-Db1, Rtn4rl1, Runx1, S100a10, S100a11, S100a4, S100a6, S100a8, S100a9, S1pr2, Sash3, Sbspon, Scap, Sdc3, Selenoi,
Sema4a, Serpina11, Serpina7, Serpinb1a, Serpinb9, Sez6, Sh3bgrl3, Shb, Shisa3, Shtn1, Siglecf, Simc1, Sirpa, Slc13a3, Slc13a4, Slc25a24, Slc25a25, Slc25a36, Slc25a48, Slc39a4, Slc40a1, Slc43a1, Slc46a1, Slc4a1, Slc4a4,
Slc66a3, Slc6a6, Slc7a5, Slc7a7, Slc8a1, Slco1a6, Slco3a1, Slfn2, Slfn3, Slfn9, Smad7, Snca, Snx10, Sp6, Spast, Spin2b, Spink1, Spsb4, Sqle, Srd5a3, St3gal4, St6galnac2, Stac3, Stard13, Stard5,
Stat3, Steap4, Sult2b1, Syk, Syne1, Synpo, Tacr1, Tbl1xr1, Tenm2, Tent5c, Tff3, Tfrc, Tgfb1, Tgm1, Thbd, Cd7, Timp1, Timp2, Tirap, Tkfc, Tle3, Tlnrd1, Tlr2, Tlr8, Tm6sf1,
Tm7sf2, Tmcc2, Tmed3, Tmem135, Tmem176a, Tmem98, Tmt1b, Tnfaip3, Tnfrsf11b, Tnfrsf21, Tnfrsf9, Trak2, TRBV29, Trhde, Trim14, Trim2, TRIM30E-PS1, Trmt44, Trpm4, Tsc22d1, Tsku, Tspan12, Tspan13, Tspyl4, Tssc4,
Tubb1, Tusc3, Twnk, Tyrobp, Ubd, Ube2o, Ucp2, Ugcg, Ugt2b34l1, Unc5cl, Unc93b1, Upp1, Usf2, Usp18, Vamp5, Vegfb, Vim, Vopp1, Vwf, Wfdc21, Xpnpep2, Ybx3, Zbtb20, Zbtb5, Zdhhc2,
Zdhhc23, Zfat, Zfp329, Zfp385a, Zfp68, Zfp758, Zfp90, Zmynd11, ZNF638

Gene list: 28d MEF
